HD Markers In hESCs GSE34201
Mus musculus, Enrichr library HDSigDB Mouse 2021

Study: GSE34201
Set type: gene signatures collected for Huntington's disease research
Resource: https://www.hdinhd.org/

Genes (461):
Nlrp2, Bmp1, Dnmt3a, Rbm47, Aox1, Cntn4, Tmem169, Ier5, Grm3, Nhs, Lhx4, Bfsp1, Gsdme, Ptges, Has3, Tmem51, Col7a1, Ark2c, Hpdl, Lrrc20, Macroh2a1, Plekhb1, Tbc1d19, Fam124a, Usp9y,
Rbpj, Phka2, Cklf, Arrdc3, Adgrg1, Fzd3, Plpp2, Tspyl5, Jag2, Epdr1, Wif1, Lck, Eid2b, Akap1, Tedc1, Ifi27l2b, Sstr2, Tmem256, Rnf212, Grp, Slc35d3, Enox2, Cxcl5, Dagla, Pla2g7,
Laptm4a, Atxn7l2, Kctd10, Btg2, Pros1, Fignl2, Rab34, Nap1l1, Gabrb3, Epha4, Nectin1, Opn3, Rpp25l, Gabbr2, Msh2, Med14, Hmgb1, Ephx1, Myom2, Mrpl38, Gcgr, Lhb, Dgcr8, Kifap3, Fxyd7,
Sptssb, L1td1, Phb2, Prkar1b, Eras, P4ha1, Alkal2, Cd19, Nipal3, Rasgrp2, Zscan2, Rxra, Tdrd7, Utf1, Slc10a4, Chchd2, Ndufaf3, Med25, Tbc1d23, P2rx2, Syngr1, Nap1l5, Odc1, Fxyd5, Kcnh6,
Pak2, Usp9x, Irx4, B4galt6, Hs6st2, Rln1, Dhdh, Zbtb44, Ice2, Sox8, Ak2, Snca, Cdk19, Tmem201, Etv5, Sfrp1, Ccdc137, Wdr11, Fxyd1, Cntn5, Ecel1, Dppa2, Clec4g, Gdf3, Klhl22,
Ctnnb1, Plekha2, Cbx4, Evi5l, Samd3, Bcr, Zfp42, Tceal7, Cldn14, Xab2, Cask, Golt1b, Plcl2, Cat, Bmf, Prdm14, Dynlt2b, Usp44, Pcdha3, Tex14, Zfhx4, Ankle1, Aspscr1, Slco4c1, Hdac6,
Nanog, Spink2, Tspan13, Myl4, Sbds, Prrg1, Piwil2, Tagln3, Cryba4, Foxj1, Sh3kbp1, Septin5, Rhobtb3, Asb8, Ccdc92, Hspa5, Sgsh, Kbtbd8, Gamt, Amot, Nfatc1, Spidr, Rad51c, Mest, Slc39a8,
Fgf2, Pck2, Thy1, Rb1, Mrpl19, Cdh6, Pbp2, Fbln1, Kcnd2, Asxl1, Nus1, Nr2f2, Tbx1, Slc38a2, Ercc8, Snhg5, Gmppa, Paics, E2f2, Igflr1, Snora64, Pnma2, Tmem79, Gata3, Mx2,
Mn1, Hck, Nup50, Srsf12, Cgas, Hsf2, Rbm46, Rnasel, Ccl28, Slc16a9, Thap1, Uckl1, Lactb2, Cbln1, Terf1, Usp48, Ppp1r17, Adamtsl2, Pls3, Tpm4, Bmyc, Myo19, Adrm1, Fam227b, Fam161a,
Prkca, Slc26a6, Sh3pxd2a, Kcng1, Ccdc32, Camkk2, Adamts8, Socs1, Gse1, Nab2, Epb41l5, Tuba4a, Zbtb8os, Foxd1, Armh4, Slc22a23, Gemin8, Dpep3, Mib2, Il13ra1, Brwd3, Iqck, Larp4, Shtn1, Triobp,
Rorb, Orm1, Zdhhc22, Ccdc167, Rgl1, Eml1, Syne4, Steap1, Bcdin3d, Gpam, Nrp1, Ankrd34b, Calcr, Mapk10, Rflnb, Mmp10, Uprt, Lrrfip1, Pcsk9, Macroh2a2, Folr1, Cbr3, Sox18, Galnt9, Actc1,
Tead4, Agl, Serp2, Rspo3, Ly6e, Svopl, Sdk2, Ube2a, Rnf144a, Bccip, Asb7, Dtwd2, Ikbip, Nkx6-2, Chd7, Atp9a, Fhod3, Vsnl1, Syngr3, Wdr72, Chst9, Gnpnat1, Wls, Pygl, Zxdb,
Ubb, Mtdh, Fzd5, Tmlhe, Nop2, Rarb, Etfbkmt, Lhx3, Map10, Dnase1l1, Qpct, Fgf13, Flvcr1, Sesn3, Hspb8, Cdk10, Hnrnpdl, Rfx1, Radx, Olfml2a, Map2k3, Tbl1x, Dppa3, Osbpl8, Ptpn13,
Scarf2, Alox5, Lrrtm1, Grhl2, Larp6, Aim2, Rab15, Ppargc1b, Ajap1, Cc2d2a, Bcor, Comt, Thbs2, Acot4, Pxylp1, Fzd8, Arrb1, Maf, Dhrs4, Mtus1, Det1, Anxa9, Reps2, Tsc22d3, Xpnpep3,
Chst8, Dhx32, Nlrp12, Prkd1, Dlx5, Prune2, Mmp3, Etnk1, Sypl2, Tnfrsf8, Drc4, Acta2, Angptl2, Abhd12b, Ano9, Scg5, Pclaf, Socs2, Bnipl, Fbn2, Iqgap1, Lrrn3, Nlgn3, Spa17, Cox7a1,
Elob, Dld, Resf1, Arhgdia, Thnsl2, Vtcn1, Dusp5, Asb9, Tamm41, Lmod3, Mospd2, Nos2, Scgb3a2, Pja1, Prr36, Lin7b, Meis2, Gcnt2, Ccm2l, Tfpi, Hk1, Mybpc2, Tmem263, Wsb2, Aamdc,
Agpat2, Sry, Ift52, Sars2, Mtcl2, Zfx, Tnfrsf19, Chst13, Ppia, Susd2, Sec11c, Bcl11b, Ncald, Flrt3, Nptx1, Mrpl57, Etv6, Bub1b, Fez1, Mall, Irx3, Dido1, Galr2, Ak4, Vash2,
Rbm41, Fam169a, Rragb, Sox4, Cd99l2, Tceal9, Gpc3, Tst, Ido1, Rpsa, Smad6, Cabp7, Map2, Hsp90aa1, Rhob, Cd9, Etv4, Pkib, Ccl26, Chpt1, Ubc, Psrc1, Tmsb15a, Arnt2, Sox9,
Tfap2a, Limch1, Rdm1, Pudp, Spry4, Ptgfrn, Id2, Ing5, Mrpl43, Ifrd1, Glb1l3
